# Tubulin inhibitor 6_LoVo

Organism: Homo sapiens
Source: Harmonizome dataset Tahoe Therapeutics Tahoe 100M Perturbation Atlas
Set type: drug perturbation
Association: gene-drug perturbation associations by differential expression of gene following drug perturbation
Measurement: gene expression by RNA-seq

Tubulin inhibitor 6 perturbation in LoVo cell line (Tahoe Therapeutics)

Increased expression (100):
PABPC1 PCBP2 HNRNPA1 EPS8 EEF1A1 EEF2 NPM1 FAT1 ACTG1 EIF4A2 ARIH1 HSP90AB1 AKAP9 RPS12 DSPP DSCAM KRT8 LDHA HSPA9 GOLGA4 FHIP1A ESYT2 ARRDC3 EIF4B PTPRG
UBA6 ENO1 MED13L SPTBN1 KMT2C SQSTM1 MGAT5 ZNF638 EXT1 P4HA1 POTEF HIVEP2 SFPQ PPP1R15A RPL3 BRD2 ASPH RPL21 NEDD4L PTBP3 MYL6 ARHGAP26 SLC7A11 SLCO1B3 OGA
PPFIBP1 MYH9 TPM3 SOS1 SPAG9 WNK1 NRDC TXNRD1 P4HB DDIT4 FXR1 SLC12A2 PSME4 EIF3A ARHGEF12 SHROOM3 RNF145 LRBA TRIO XPO1 PRELID2 RBPJ KDM2A KTN1 TRIM2
PTEN AFDN CCNL1 HERC1 PARD3B CNOT1 HSPA8 UACA EIF4G2 SIPA1L1 ERBIN NCKAP1 DNAJC5 CHD1 EIF1 PDE8A KDM4C LRP6 LUC7L3 AUTS2 ANO6 ASNS ITGA6 GFPT1 TSC22D2

Decreased expression (100):
- TPT1 (tumor protein, translationally-controlled 1)
- CD55 (CD55 molecule (Cromer blood group))
- RPLP1 (ribosomal protein lateral stalk subunit P1)
- IL1RAPL1 (interleukin 1 receptor accessory protein like 1)
- TMSB10 (thymosin beta 10)
- PTPRR (protein tyrosine phosphatase receptor type R)
- HSPA5 (heat shock protein family A (Hsp70) member 5)
- LGR5 (leucine rich repeat containing G protein-coupled receptor 5)
- RPL34 (ribosomal protein L34)
- RPS24 (ribosomal protein S24)
- THSD4 (thrombospondin type 1 domain containing 4)
- PDE4D (phosphodiesterase 4D)
- CEACAM5 (CEA cell adhesion molecule 5)
- RPL31 (ribosomal protein L31)
- F3 (coagulation factor III, tissue factor)
- SERPINB5 (serpin family B member 5)
- GMDS (GDP-mannose 4,6-dehydratase)
- RPS6 (ribosomal protein S6)
- TSPAN8 (tetraspanin 8)
- LMO7 (LIM domain 7)
- NPSR1 (neuropeptide S receptor 1)
- ITGA2 (integrin subunit alpha 2)
- ANXA2 (annexin A2)
- PTMA (prothymosin alpha)
- RPL35A (ribosomal protein L35a)
- PARP14 (poly(ADP-ribose) polymerase family member 14)
- KRT18 (keratin 18)
- IFI6 (interferon alpha inducible protein 6)
- RPS23 (ribosomal protein S23)
- RPS8 (ribosomal protein S8)
- KLF5 (KLF transcription factor 5)
- RPS25 (ribosomal protein S25)
- AOPEP (aminopeptidase O (putative))
- RPS19 (ribosomal protein S19)
- PALLD (palladin, cytoskeletal associated protein)
- PIK3AP1 (phosphoinositide-3-kinase adaptor protein 1)
- RRBP1 (ribosome binding protein 1)
- AGR2 (anterior gradient 2, protein disulphide isomerase family member)
- RPL38 (ribosomal protein L38)
- RPS27A (ribosomal protein S27a)
- PERP (p53 apoptosis effector related to PMP22)
- STAT1 (signal transducer and activator of transcription 1)
- RPL37A (ribosomal protein L37a)
- EGFR (epidermal growth factor receptor)
- CEACAM6 (CEA cell adhesion molecule 6)
- SERPINE2 (serpin family E member 2)
- PDIA3 (protein disulfide isomerase family A member 3)
- S100A6 (S100 calcium binding protein A6)
- RPL32 (ribosomal protein L32)
- PTPRB (protein tyrosine phosphatase receptor type B)
- MCU (mitochondrial calcium uniporter)
- VCL (vinculin)
- HPGD (15-hydroxyprostaglandin dehydrogenase)
- RPS21 (ribosomal protein S21)
- FRMD5 (FERM domain containing 5)
- ZFP36L2 (ZFP36 like 2 zinc finger CCCH-type)
- RPS29 (ribosomal protein S29)
- S100A10 (S100 calcium binding protein A10)
- NT5C2 (5'-nucleotidase, cytosolic II)
- RPS5 (ribosomal protein S5)
- HSP90B1 (heat shock protein 90 beta family member 1)
- FERMT1 (FERM domain containing kindlin 1)
- NRN1 (neuritin 1)
- CLIC5 (CLIC family member 5)
- RPL6 (ribosomal protein L6)
- BACE2 (beta-secretase 2)
- RPL26 (ribosomal protein L26)
- RPLP2 (ribosomal protein lateral stalk subunit P2)
- RPLP0 (ribosomal protein lateral stalk subunit P0)
- DSG2 (desmoglein 2)
- IFI27 (interferon alpha inducible protein 27)
- RPL11 (ribosomal protein L11)
- LRRFIP1 (LRR binding FLII interacting protein 1)
- XAF1 (XIAP associated factor 1)
- RPS11 (ribosomal protein S11)
- RPS14 (ribosomal protein S14)
- NPR2 (natriuretic peptide receptor 2)
- ACTN4 (actinin alpha 4)
- RPL9 (ribosomal protein L9)
- FOXO3 (forkhead box O3)
- SERINC5 (serine incorporator 5)
- RPL12 (ribosomal protein L12)
- SVIL (supervillin)
- ANO1 (anoctamin 1)
- SPON1 (spondin 1)
- RPL8 (ribosomal protein L8)
- PSD3 (pleckstrin and Sec7 domain containing 3)
- CALM1 (calmodulin 1)
- SLCO1B3-SLCO1B7 (SLCO1B3-SLCO1B7 readthrough)
- INHBA (inhibin subunit beta A)
- CCND1 (cyclin D1)
- SP100 (SP100 nuclear body protein)
- LAMA4 (laminin subunit alpha 4)
- TAS2R14 (taste 2 receptor member 14)
- P3H2 (prolyl 3-hydroxylase 2)
- HSP90AA1 (heat shock protein 90 alpha family class A member 1)
- DNAJA1 (DnaJ heat shock protein family (Hsp40) member A1)
- TPM4 (tropomyosin 4)
- RPS13 (ribosomal protein S13)
- RPS17 (ribosomal protein S17)
